Gene list: GPR78 knockdown 96h A549
Species: Homo sapiens
Database: Enrichr library L1000 Kinase and GPCR Perturbations
Set type: genes differentially expressed after knockdown, knockout, mutation or overexpression of the named gene
Resource: https://clue.io/

Up-regulated or higher (300):
ABCC5, ABCD3, ACKR2, ACOT11, ACTR5, ADAM3A, ADO, ADRB2, AGAP2, AHCYL2, AHDC1, AIM2, AKAP5, ALDOAP2, ALMS1, ALPK1, ALX4, APC, APOL3, AQP1, ARR3, ART4, ASIC4, ATF7, ATN1,
ATP11B, ATP2A2, ATPAF2, B3GALT2, BCAT2, BICDL1, BMP7, BMP8A, BRINP1, C1orf216, C3orf36, C8orf44, CA10, CALM3, CAPN5, CASP10, CCND1, CCRL2, CDH4, CDK12, CDK20, CELF1, CEP68, CFAP44, CHD4,
CHPF, CILK1, CLC, CNOT6, COL4A5, COPA, CPB1, CROCCP3, CSHL1, CSN2, CST7, CTLA4, CYB5B, CYP2A7P1, CYP2C19, CYRIB, CYSLTR2, CYTH4, DCAF15, DCAF4, DDX6, DELEC1, DHX34, DMPK, DNAJC13,
DNM1, DPY19L2P2, DSTYK, DTNA, DUX4L8, E2F2, EEF1G, ELL, ELP6, ENOSF1, ENTREP2, EPB41L4A, EPCIP, ERBIN, ERC1, ERICH1, ESRRB, ETV2, ETV6, EVI5, FADS3, FAM193A, FASLG, FBXL12, FBXL8,
FLAD1, FLJ42627, FPR3, FRK, GAB1, GAB2, GEMIN8, GFI1, GH1, GH2, GK2, GP9, GPER1, GPRASP3, GRIK1, GUCY1B2, GUCY2C, H2AC15, H4C7, H6PD, HBBP1, HMGCR, HNF1A, HOXD12, HRC,
HSD17B3, HTATSF1, HTR3A, IDH3G, IFFO1, IFIH1, IGLV6-57, IL12RB1, INPP5E, IREB2, JAK2, KCND1, KCNE1, KCNJ14, KCTD3, KIF25-AS1, KLHL12, KLHL26, KRT84, LAMA4, LATS1, LBX1, LMF2, LOC100505650, LPAR2,
LRRC37A3, MAGI1, MAP4, MAPK4, MAPKAPK5-AS1, MAU2, MC5R, MED12, MELTF, METTL5, MINDY3, MMP28, MRM1, MTFR1, MTMR8, MYCT1, NAB2, NACA2, NAGA, NAT8B, NCR2, NEK4, NOLC1, NOTCH4, NOX1,
NR2C1, NR4A1, NR4A3, OGFOD2, OR1F2P, OVOL1, PASK, PCDH9, PCDHGA3, PDCD1LG2, PDE12, PDK2, PEX16, PHKG1, PKD2, PKNOX1, PLAAT2, PLD2, POU3F4, PPARA, PPP1R1A, PPP1R2C, PPRC1, PRDM10, PRICKLE3,
PRKAB2, PRM2, PRP4K, PRX, PTCD2, PWP2, RAB17, RAB40C, RAD50, RAD52, RARA, RASSF4, RASSF8, REEP1, RERE, RGL1, RGP1, RNASE3, RRN3P1, RUNX1, RUSC2, RXFP3, SAMD9, SBF1, SCAMP1,
SEMA4G, SERINC1, SERPINA1, SH2D3C, SI, SIKE1, SIPA1L3, SIRT3, SIRT4, SLC12A4, SLC22A11, SLC25A14, SLC34A1, SLC39A9, SNX27, SORBS1, SOX1, SPATA6L, SPATA7, SPIN2A, SPON1, SPTA1, ST18, STIMATE, STXBP3,
SUPT7L, TAOK3, TASL, TCP10L3, TEP1, TKFC, TLR3, TMA16, TMC7, TMED7, TMEM204, TNFRSF4, TOB2, TOP3B, TRIM15, TRIM23, TRIM31, TRMU, TRPC2, TTLL5, TUB, TUBBP5, UBQLN4, UBXN2B, USP34,
VENTXP1, VPS13A, VWA1, WDR25, WIZ, WNT7A, XPNPEP3, XYLB, YEATS2, ZBTB7B, ZC3H7B, ZCCHC4, ZER1, ZFC3H1, ZFYVE26, ZKSCAN8, ZNF154, ZNF224, ZNF35, ZNF480, ZNF549, ZNF556, ZNF696, ZNF701, ZNF749

Down-regulated or lower (300):
AAGAB, AARS1, ABRAXAS2, ACP1, ADAM8, AGTR2, AKR1D1, ALDH3B2, ALG3, AMDHD2, ANAPC15, ANKHD1, ARFGAP1, ARHGAP45, ARMH3, ARPC4, ASAH1, ATP5PO, ATP8A2, ATXN2L, B3GAT3, BANP, BIRC5, BLMH, BMP15,
BORCS6, BRMS1, BSN, BTC, BUB1, C2CD2L, C6orf47, CACNA1B, CACYBP, CAPN2, CBLB, CCDC9, CCN2, CCT8L2, CDC23, CDC25A, CDC27, CDC7, CEBPG, CENPA, CERS2, CFL1, CHRNA9, CHTOP, CHUK,
CNPY2, COL19A1, COPS8, CRHR2, CRYGC, CSNK1G2, CST8, CTNNA2, CUL2, CYLC1, CYP4A22, CYP7B1, CYTH3, DAZAP1, DAZAP2, DBNDD1, DCAF1, DCAF17, DCTPP1, DDX18, DDX19A, DDX28, DDX47, DECR1, DEGS1,
DHRS12, DLL3, DNALI1, DPH2, DPH5, DPYS, ELAVL2, EMID1, ENAH, EPB41L5, EPHA5, EPHX3, ERGIC3, ERMAP, EXOC6B, FADS2, FAM204A, FAM66D, FAM89B, FASTKD2, FOXP3, FRG1, GAD2, GAGE1, GAMT,
GCGR, GNA14, GNAS, GNAT3, GPRC5C, GRK6, GTF3C2, GTF3C3, HAND2, HCN2, HILPDA, HINT1, HJURP, HMGXB3, HS3ST3B1, HSPA8, HUWE1, IFNA16, IFNA2, IKZF4, IL17A, IL4, IQSEC3, JPT2, KAT5,
KCNJ6, KCNK7, KHDRBS1, KIF13B, KIF15, KIF2C, LDB1, LIFR, LIMCH1, LIMK1, LOC254896, LRPPRC, LYPLA1, MAGEB4, MAK16, MAP2K1, MAP4K2, MAPK8IP1, MARK4, MBIP, MBOAT7, MEF2D, MEN1, METAP1, MFF,
MIS18A, MKRN3, MLEC, MRPL11, MRPL17, MRPL9, MRPS14, MRPS35, MTDH, MTIF2, MTMR14, MX2, MYOZ3, NAA11, NAA60, NCAPD3, NCAPH, NEK2, NHP2, NOP56, NPAS1, NRXN3, NSA2, NUBP2, NUP54,
NUP88, NUP93, OR2J3, OR5I1, PABPC3, PAGR1, PARD3, PARP6, PCBP2, PCDHB11, PCIF1, PDE11A, PHKA1, PHLPP2, PIK3CG, PIN1P1, PKD2L2, PKN1, PLA2G3, POLA2, POLR2C, POLR2L, POLR3K, PPID, PPP2CA,
PPP2R2D, PPP4C, PRC1, PRIM1, PROSER1, PSMB5, PSMB6, PSMD6, PTTG1, PTTG3P, RBL1, RBM22, RBM26, RBM34, RBP3, RFC5, RFX7, RHBG, RIPPLY3, RPL12, RPL13, RPL14, RPL19, RPL22, RPL27,
RPL30, RPL36AL, RPL39, RPLP1, RPN1, RPS15A, RPS2, RPS26, RPS27, RPS3, RPS7, RPSA, RSL24D1, RUNX2, SELPLG, SH3GL3, SHANK2, SHBG, SINHCAF, SIX5, SLC18A1, SLC25A32, SLC38A2, SNAPC5, SNRNP25,
SNTB2, SOCS3, SORT1, SOX4, SPAM1, SPMAP2, SRBD1, STAT2, STRAP, SUCLG1, TAAR2, TADA3, TBC1D4, TESPA1, TEX15, TFCP2, TFPI2, THAP10, THAP11, THOC1, TIAL1, TIMM9, TINF2, TKT, TMEM87A,
TOMM70, TOP2A, TOP3A, TRIM17, TROAP, TSC22D2, TTK, TUBB4B, TULP1, UBE2E1, UBE2E3, UBXN6, UCP2, VAPB, VDAC2, VPS28, WDR74, XPO7, XRCC1, YARS1, YOD1, ZDHHC7, ZNF395, ZNF787, ZNRD2
